# Cell-essential genes in HuH-7

Organism: Homo sapiens
Source: BioGRID ORCS
Library: Avana (CRISPRn, knockout, Cas9)
Format: Pool, negative selection
Genes scored: 17670
Analysis: CERES
Hit criterion: Score.2 (FDR) < 0.05
Study: Meyers RM (2017), PMID 29083409

To identify gene hits at an FDR < 0.05, ORCS estimated FDRs for the CERES Avana dataset using customized gold-standard positive and negative sets of genes. The custom positive set included genes essential in at least 90% of cell lines in both the CERES Avana dataset (PMID:29083409) and the 10 lines included in Bertomeu et al. (PMID:29038160). The custom negative set included genes essential in zero cell lines from one of the two datasets and in <=10% of the other dataset.

Hits (2048):
RAN, BUB3, EEF2, POLR2J, POLR2L, TBC1D3C, SRSF2, PSMB3, GINS2, CRCP, DNAJC9, WEE1, SNRPD1, TRMT112, HAUS1, POLR1C, PSMA3, LSM2, ETF1, RPL23, SS18L2, FAU, KIF11, PSMD7, ANKLE2,
CPSF4, AIRIM, CDC123, POLR3K, AARS1, NCBP2, VPS25, SARS1, LRR1, DPAGT1, RPP21, RUVBL1, RNPC3, RNGTT, TXNL4A, RPL12, EIF2S1, PLK1, RPL4, SF3B4, RRM2, RPS20, WDR43, ESPL1, MED30,
MYC, PRELID1, CDK7, RPL37, TARS1, SF3A1, CDC45, SNRPB, MIS18A, CDK1, DTL, CCT3, RPL11, SNRNP200, PDRG1, KPNB1, WDR82, RPP40, ZMAT2, PSMB4, PSMB5, DNAJC17, RPS6, TIMM10, DONSON,
SPC24, RBM8A, AFG2B, SRSF7, DHX33, SFPQ, RPS29, PSMA6, PDCD2, SNRPF, TAMM41, SUPT6H, ARMC7, POLR3A, CHAF1B, SNAPC1, SNAPC3, HAUS5, RPS15A, RPLP2, CDC16, RACK1, SMU1, COPS6, PHF5A,
CDCA8, HSPA9, NOC4L, SNRPA1, DHX37, RRM1, YARS1, POP5, DBR1, NFS1, POLR3H, GEMIN5, NIP7, RPL27, DDB1, RFC3, ATP6V0C, TRIAP1, UBTF, MMS22L, RPL19, WDR18, ORC6, DDX49, COPB1,
PSMA1, DAD1, CENPW, MCM7, ANAPC11, CENATAC, PCNA, LUC7L3, RPA2, PSMD14, CLTC, ZNHIT2, RPL3, CCNA2, OSGEP, PSMB6, PCBP2, DUT, RPS8, UTP4, FARSB, CDC27, UTP15, TBC1D3H, ATP6V1A,
PPWD1, INTS6, RPA1, ALG2, CDC23, PAFAH1B1, DDX41, RPS11, PRPF38B, WDR75, COPG1, RCC1, ATP6V1B2, CIAO3, NMT1, YARS2, SNRPE, PDCD11, POLR2E, PRPF8, ATP6V1F, NMD3, INTS11, MTOR, RAE1,
PSMD6, RPS13, SNAPC5, CDC20, MAD2L2, POLR2I, CLNS1A, FBL, MASTL, SAP30BP, U2AF2, CCND1, GTF2B, MARS2, CCT4, TXN, POLE, URB1, CDAN1, TIMELESS, RSL24D1, RFC2, RBM25, RPS19, BIRC5,
POLR2B, GSPT1, POLR2C, NSF, RPS24, RPL9, MAK16, SNRPD2, SNRNP25, SF3A3, HNRNPH1, DDX56, NUDT21, SAE1, DYNLRB1, HNRNPK, RPLP0, MRPL21, RPS16, RPAIN, HDAC3, ATP6V0B, LONP1, TUBGCP2, NOL10,
SRSF3, EIF5, CHMP6, POLD3, SBDS, GTF3A, SF3B5, RPS9, EIF3A, BUD31, RMP64, LTO1, EIF3F, PMPCA, TAF6, DHX8, SOD1, NARS1, NUP93, PSMA5, RPS3A, VHL, HSD17B12, SF3A2, YKT6,
RPS28, ZPR1, RRS1, NEDD1, GPN2, MRPL33, PMPCB, RPS17, PRPF19, CDIPT, WDR77, TSR1, SMN2, SDE2, RPL24, RPAP1, PFDN2, PCBP1, EXOSC6, ZBTB11, SUPT5H, EIF3CL, EIF3B, BYSL, ARGLU1,
TCP1, COG3, SF1, VCP, DERL2, SF3B3, PUF60, XRCC6, BUD23, PELO, FNTB, INTS9, NELFB, RUVBL2, PELP1, PAK1IP1, SLC39A7, PSMG4, CIAO1, RPL27A, DCTN5, GINS1, VMA22, NUP85, MTREX,
PGS1, POLR1A, CHD4, SRP14, TOP2A, CNOT3, DDX51, RPL17, CTCF, XAB2, PRPF31, CAPZB, SYS1, RPL8, ATP6V1G1, ATP2A2, GUK1, PRPF38A, PSMC5, PAXBP1, TOMM22, COPA, NUP205, PABPN1, NCAPD3,
LETM1, EIF3I, HYPK, POLR2D, MED11, HSPE1, ARL2, SRBD1, WDR55, CPSF1, CCNH, GPN3, CDC5L, INTS3, PSMA2, EFTUD2, CIAO2B, PHB1, EIF1AD, MED17, NCAPG, ZNF574, CHEK1, TUBG1, MED8,
RBM22, COPB2, EXOSC8, NOL6, NOP9, LYRM4, UFM1, EXOSC4, RPL7A, COPS8, THAP1, RPL18, GARS1, HARS1, RPA3, RRN3, PMF1, SEC61A1, SCAP, NUP43, TRNT1, CDC37, EIF3H, ROMO1, SEPHS2,
CRNKL1, NCAPG2, CHORDC1, ELL, MMS19, NACA, UTP20, KARS1, RPS18, WARS1, POLE2, NEDD8, ARIH1, CDC7, THOC7, KTI12, SASS6, UBL5, SETD1A, USP36, SMC4, SNW1, HYOU1, EIF3G, NUS1,
ALG11, NOP58, NAA50, ACTL6A, PWP2, TTC27, RFT1, POLR3B, RPN1, SNAPC2, ALDOA, RPL37A, UFD1, MCM5, ELOB, HSPA5, TBCB, TRAPPC8, XPO1, DHDDS, THOC3, PAM16, RRP12, MDN1, EIF3D,
RPS3, ZMAT5, EXOSC10, RACGAP1, INCENP, PDAP1, DHPS, NOL9, GRB2, IK, TAF5, NHP2, SUPV3L1, RPS12, SRSF11, NPLOC4, TARDBP, TRAPPC3, RBM39, TTI2, CDC6, HNRNPM, QARS1, SOD2, DDX55,
SON, CKAP5, BUB1B, GPS1, WDR5, SAP18, PRMT5, ZNF830, KIN, RPL35, PSMA7, RPL7, CSTF1, KIF23, ATP5F1B, POLR2F, PHB2, MRPS21, DDX47, SYF2, EIF2B3, MRPL14, POLA2, ERH, BRF2,
EIF3M, U2AF1, NOP2, CPSF2, RCL1, NSMCE3, H3C15, IMP3, MARS1, NCBP1, NPAT, ZNF207, CPSF6, SNRPC, PPA1, IARS2, RTTN, HEATR1, GTPBP4, RPS27A, RPLP1, AFG2A, HINFP, UTP3, SNU13,
RBM48, CDT1, TRRAP, SLC7A6OS, WDR74, CARS1, TRAPPC1, NDUFAB1, SEPSECS, EBNA1BP2, MRPL57, RPL10A, DDX20, NFYC, NOP56, PRPF6, FCF1, WBP11, HNRNPC, PSMD3, INTS1, ACTR6, PRPF3, POLR2A, TBCC,
NRDE2, YJU2, RBMXL1, TONSL, POLR2G, EIF3E, MRPL39, SMARCB1, DYNC1I2, XPO5, PABPC1, ANAPC2, SMG1, RPL13, POLR1F, MRPS23, PRIM1, FDXR, NDUFS5, EEF1A1, TMED7, SNRNP27, CSTF3, TNPO3, TPX2,
OIP5, MRTO4, CFAP298, MTBP, RABGGTA, TOMM40, RPL18A, POLR1H, TUBGCP3, KRI1, SRP19, SPC25, NOC3L, MRPL16, MRPL27, FEN1, RNMT, CCT5, GTF2A2, SMC3, ELP6, LSM7, NHLRC2, KANSL3, ZNHIT3,
CINP, MRPL49, FOXD4, INTS4, RIOK1, SSRP1, PSMD1, YY1, XRN2, USP5, RPL5, SRSF1, RPP30, TAF8, NIFK, SRP54, EIF4A1, TAF7, PRMT1, PSMC6, TUBGCP5, ARCN1, MRPL15, EXOSC2, INTS5,
PCF11, TRAIP, PSMG1, DHX15, IMP4, RPL31, SART1, HNRNPU, MFAP1, PTPN23, PSMD4, CHMP5, TAF1C, VPS13D, RABGGTB, DYNC1H1, RPAP2, PPP6C, TANGO6, WDR3, ALG1, CHMP2A, CHCHD4, RAD21, MRPS16,
ACTR8, SNIP1, IPO7, LSM8, HSPD1, RAD9A, RPN2, RPL32, GGPS1, MRPS11, GEMIN6, PSMD13, RBM17, NDUFB6, NLE1, DDX42, EIF6, EIF2B2, GET3, SBNO1, MRPL53, CYC1, SNRNP35, TUBGCP4, ELP3,
SLU7, CENPN, CENPK, ST20-MTHFS, TBCD, GPX4, PFN1, GET1, GPN1, EGLN1, FAM86B1, YRDC, SNRPG, RPS23, POLR2H, IPO13, DTYMK, TOPBP1, TRAPPC4, NUTF2, TPR, PFDN6, NOP16, ZNF217, AURKB,
PSMD12, CSNK2B, RPL14, BMS1, POLD1, SRFBP1, UBE2M, FMC1-LUC7L2, DDX10, TIMM13, NAPA, RPL36, COPS5, EPRS1, PPP4C, ATP5ME, H2BC11, ADAT2, PTPMT1, KIF18A, SPOUT1, COPE, ARF4, RFC5, VARS1,
MRPL4, RBBP4, SF3B2, MIS18BP1, PKM, THOC1, DDX54, SF3B1, TIMM44, GINS3, PSMC3, GGTLC2, MSTO1, SPCS2, SNRNP70, PSMD11, HAUS4, CNIH4, RBBP6, SMC2, CDCA5, MCM2, SSU72, NSA2, PIK3C3,
SART3, METTL1, ALG14, MRPL12, EIF4A3, TRAPPC11, CDK9, CLP1, EIF2B4, SMNDC1, PRC1, EIF2B1, DCTN6, MRPL10, UBA5, PSMG3, MED22, MED1, RPS25, URI1, GTF2H4, NDOR1, TTI1, ELP5, CIAPIN1,
ISCU, PKMYT1, TAF10, ANAPC5, MOCS3, BOP1, MCM4, RBM19, TOP3A, DDOST, ECT2, RBBP5, ACTR2, EEF1G, RPL6, SNF8, NVL, RIOK2, TBL3, KRABD5, CENPA, PLA2G10, UTP11, PSTK, AFG3L2,
EIF4E, DHX16, PPP1R8, PPAN, EP400, RAD51D, CACTIN, PPP1R10, GBF1, NUP133, POLR2K, UBA2, COPZ1, RTCB, PTPA, BRIX1, NOM1, MRPL43, WDR12, DHX36, NDC80, SYMPK, GTF2E1, RPS2, PSMB2,
IARS1, NUP155, LRPPRC, COA7, CENPT, NOP10, CNOT9, RPF1, STX5, NUF2, NOB1, TELO2, RSL1D1, MRPL18, DMAP1, LAMTOR2, NRBP1, MICOS10, ARMC5, ISY1, TRIT1, PPIH, DDX11, NUP62, ESF1,
ZNG1B, EARS2, CHERP, KATNB1, HSF1, GRWD1, AK6, PPA2, PES1, HARS2, COPS3, UTP18, TRIM37, CYCS, SEC13, SRCAP, BCLAF1, TICRR, HUS1, RRP7A, POLR3F, RPL15, MED10, TSG101, EIF4G2,
ANAPC4, TTC1, AKIRIN2, ZNF407, TINF2, PPM1E, HAUS6, CLPB, MCM3, ATP5F1C, THAP12, RPL23A, GRPEL1, DPH3, SMG6, IPO11, PTPN11, CUL2, SPCS3, SRRM2, STRIP1, RPP14, TUT1, IPO9, KMT2D,
RPS14, TBCA, VPS51, NUP88, MED6, MTPAP, TIMM29, DDX24, ANKRD20A2P, PSMA4, BANP, CARS2, DARS1, UBA3, SRPRB, RPL38, ZNF236, NAA15, WDR46, PAF1, POLG2, SIN3A, BARD1, MRPL41, EMC1,
CEP43, CDK4, RBM42, HEMK2, METTL16, PPP1R12A, ILF3, RBM14, TERF2, BANF1, EXOSC5, PPP1R11, CCT2, KLC2, SLC25A28, THOC5, PLK4, WDHD1, INTS7, MRPS34, EIF2B5, ELP1, FARSA, PDCD7, MCMBP,
SRP72, AQR, ELAC2, CMTR1, SHQ1, CCP110, ATP5MG, SMG5, MRPL2, MRPS5, CTDP1, HJURP, RPL26, DR1, ANAPC1, DPM3, TUBGCP6, TMA16, RAD51, NOL7, WNK1, NXF1, FAM25G, ABCF1, PCID2,
RTF1, NRF1, CCAR1, C19orf53, NAT10, RBM28, WDR7, BDP1, MED4, RANBP2, PI4KA, CWC22, FAF2, PPARGC1B, DDX23, MNAT1, MIPEP, NAPG, NUBP2, RPL41, CHAF1A, POP7, GTF2A1, COX7C, TIPRL,
RRP15, NUP160, PPIL4, GAR1, METAP2, NBAS, ILF2, TMEM258, RPTOR, VARS2, KRR1, TPT1, PARS2, WDR1, NUP214, FIP1L1, SENP6, UBAP1, MRPS6, BRF1, COPS4, ZW10, MCM6, MRPS24, LSG1,
RTRAF, GTF3C6, GNL2, TEDC1, CCDC59, KLB, RPS7, TSEN54, HSP90B1, GRSF1, TTF2, POLRMT, AATF, PREB, URB2, RMI1, ECD, MRPS22, SNRNP48, ALG12, TFAM, TP53RK, EIF4G1, AURKA, DPM2,
ATP5F1D, EIF5A, PPP1R15B, RGPD6, VIRMA, PRORP, RPSA, TFB2M, DNM2, KANSL2, TSPYL5, MRPL45, CTU2, MRPS31, PNPT1, POLR1E, POLR3E, NUDC, VPS41, RPUSD4, POLR1B, MRPL38, GEMIN4, CTR9, KCTD10,
CDK11A, ZNF492, UBE2N, NUDT4, SFSWAP, MRPS9, MRPL55, CRLS1, GABPA, DDX46, AARS2, UFL1, MRPL37, MRPS18B, DCTN3, ICE2, TOMM20, DNAJC11, TICAM2, HSPA14, ANAPC13, LAMTOR4, NDUFAF8, PSMC1, NCAPD2,
ERCC2, ZDHHC24, ACTB, KDM2A, XRCC5, H2AX, PGAM1, MRPS10, CHMP4B, PRPF4, MPHOSPH10, DPM1, THG1L, FARS2, SMARCE1, CUL1, PPIE, NUFIP1, CWF19L2, RNF168, NSMCE1, CTNNBL1, ACIN1, COG7, ALYREF,
MYBBP1A, POP1, ISCA2, LARS2, ZBTB35, DIS3, CHCHD1, RPS15, YEATS2, GOSR2, HSCB, ABCE1, CMPK1, COX15, BORA, NOP14, MED18, UPF1, NDUFB4, TEX10, DOLK, CXXC1, PSMD2, KAT5, DNAJC8,
U2SURP, EEFSEC, GLRX3, MRPS14, PPP2CA, LENG8, TRIM71, SURF6, VMP1, MED9, DDX27, CAMLG, DNAAF10, NDUFA6, COP1, PRELID3B, MVK, SNAPC4, EXOC3, POLR3D, MRPL32, NUCLEOLIN, PYROXD1, CEP131, CSE1L,
MED7, DHX9, ATF4, METTL3, UPF2, SEC61G, HAUS3, COX5A, RBAK-RBAKDN, XRCC3, PSMG2, ACLY, RAD17, E4F1, ENO1, TCOF1, KAT8, UBXN4, NUP153, GLE1, NDUFB7, SRP68, USP8, MCM3AP, RTF2,
NR5A2, GCN1, COPS2, MRPS30, EXOSC7, TARS2, TSFM, GJA3, GEMIN7, PC, BUD13, ZBTB17, SRRM1, BCAR1, UQCRH, PPP1R2, COQ4, USPL1, URM1, SUPT16H, MAD2L1, ATP5F1E, SLC25A3, HNRNPL, NDUFA8,
CCT8, VMA12, UBE2D3, SNRPD3, TWNK, MRPS12, ORC1, TIMM23, DSN1, ZC3H18, ZNF335, TGS1, COG4, ICE1, HGS, ZC3H8, SEM1, SLC35B1, GAPDH, JAZF1, MEPCE, SEH1L, NAE1, TAF6L, MYBL2,
PPP4R2, NCAPH, MAT2A, EXOC4, ZFC3H1, COX11, SLC25A26, GATC, TUBA1C, H3C13, DMAC1, RPL34, NOTCH2NLA, KRTAP5-7, PTBP1, ERAL1, NDUFS3, BUB1, EMC4, POLR3C, UBR4, EEF1B2, MRPL35, RBBP8, NELFA,
GFER, TUBE1, AURKAIP1, MLST8, YAE1, VPS54, ELP2, MRPS7, PRPF40A, GSTT2B, SUDS3, LSM4, CCDC174, GINS4, BRCA2, YBX1, MBTPS1, UTP25, CHTOP, ANAPC15, UQCRFS1, SRSF6, SRP9, RPL7L1, LSM3,
GTF2H1, GTF2F2, ATP5MF, DENR, DDX1, MRPS25, MED26, SKP2, EFL1, PLRG1, STIL, AHCTF1, ANKRD49, CENPH, PPP2R3C, COQ2, RPL30, ZNG1C, SETD5, CCDC86, COG1, UQCRB, BRD4, SRRT, RCC1L,
TRA2B, RNPS1, NDUFC2, DDX21, CDC73, OSTC, ATP5PO, EXOC8, SNRNP40, NBPF3, DOLPP1, GTF2H3, EXOSC3, PGM5, SCFD1, GFM1, PYM1, ALG1L1P, ATP6V1D, SEC62, EWSR1, TRNAU1AP, SF3B6, RBM33, CCNB1,
NUP98, AHCYL1, TMED2, MRPL34, ARGFX, ZNF593, PWP1, AGAP6, UBE2I, RRP1, CPSF3, MRPL36, INTS14, MRPL24, KRTAP4-2, CDC42SE1, GTF3C2, ZNF442, RNF20, PSMB1, MRPS27, RBM4, H2AC20, ZRANB2, RAD1,
MRPS18C, NAA25, PHAX, BCAS2, TFIP11, VPS28, RPL36AL, NOP53, CDC26, POTEG, TADA3, USP7, GTF2H2C, FNBP4, GALP, METTL14, RARS2, UTP23, ATP6V1E1, ATP5PB, TTK, YEATS4, SKIC8, NOLC1, LINC02875,
H2BC4, ZNF559, NAA20, LSM11, GMPPB, DPY19L2, CIP2A, MRPL51, PSMC2, LARS1, CNOT1, LCE1C, BRCA1, COX5B, PSME1, RRAGA, TPI1, RNF4, CENPC, CFDP1, TUBB, REV3L, OST4, THAP11, ISG20L2,
HAPLN2, GNL3, EEF2KMT, MEX3A, TIPIN, DBF4, TACC3, ZFP69B, UQCR10, MTRF1L, RPP38, OXSM, HAMP, NDC1, PET117, CDK2, AQP7, RPAP3, TAF1B, EMC3, WAC, GANAB, PRPF39, GOLGA6L1, CEP192,
TAF1D, NDUFS1, CHMP7, TEDC2, UBE2L3, OR2T5, H2BC6, PNN, COXFA4, NOS1AP, ORC5, CDC42, TSLIG3B, AAMP, METTL17, RPL17-C18orf32, PNKP, LIN52, MRPL28, MRPL13, NDUFB8, TSEN34, UQCRC2, YJU2B, MRPS18A,
PDCD6IP, PPP1R7, CFD, DPY30, EXOSC1, OSBP, DNAAF5, TRAPPC5, SARNP, DDX18, DAP3, PPP2R1A, STRAP, NCKAP1, PTDSS1, ACTR10, NDUFB2, RREB1, DCTN4, NDUFA10, ZNF468, PSMB7, EMC7, ESS2, DNAJA3,
FGFR4, TLN1, UNC45A, RPE, COX6C, DCLRE1B, SDHD, GTF3C5, SEC16A, ITGB7, MIB1, RUMY2, HHEX, PNO1, NDUFA5, SRPRA, HSPE1-MOB4, NOL8, NUP107, LIN54, POLD2, DHFR, FASTKD5, DRG1, RABIF,
PPRC1, FXN, PTAR1, TEFM, NDUFA2, RNASEH2C, PPY, SCD, NFYB, SRSF10, CTNNB1, GNB1L, INTS2, RBX1, AHCY, NSUN4, MRPL20, ARRB1, NUDCD3, CNOT2, MRPS35, H2BC13, TUBD1, DDRGK1, DPH5,
FSAF1, CEBPA, HIRA, VPS52, AP2S1, UROD, EPOP, MRPL17, GOLGA8K, OR11H1, NDUFAF3, UBA52, NAF1, SUMO2, CENPS, FDPS, INTS13, TIMM22, PRDM10, PDCD5, PGD, ARF1, MTCH2, EXOC7, TMEM132A,
VEZT, USP10, MRM2, ATP6V1C1, E2F1, TUBB8, TNNT2, MKNK1, VPS18, PI4KB, LINC03124, COX10, BCL2L1, RINT1, NDUFS2, KRTAP21-1, MAU2, ZNF676, DRAP1, HMGN2, UNC50, SKP1, EPN3, MRPL19, TRMT5,
RFC4, NOPCHAP1, PTCD1, DOHH, NUBP1, ARPC3, NCAPH2, TUBA1B, BRMS1, TEN1, TOP1, GTF3C1, SPDL1, NUMA1, POGZ, KDM8, MYO1H, SEC63, LIN7C, MED20, RPS19BP1, TIMM9, VPS33A, NKAPD1, NPIPA1,
OR4F4, SEC61B, DDX59, SPATA31A6, SCAF8, BNIP1, MFN2, RNF40, MTRFR, STON1-GTF2A1L, DIMT1, LTV1, IFITM2, CSH2, COG8, POLE3, MRGBP, SNUPN, TOE1, SKA3, NDUFAF7, POLG, STT3A, COG2, MRPL46,
TTC4, RPL22L1, PSMD8, SOX10, NFRKB, BCS1L, MON2, MRPL9, TBCE, SPRTN, CTDSPL2, ATP6V1H, SMARCA4, SAP130, SPTLC1, FBXO5, MANF, LRRC37A3, COQ7, RAD51C, SP2, CDK13, LSM5, IFITM3, RANGAP1,
OR5K2, NOA1, PTCD3, NUCB1, NOL12, YJEFN3, MKRN1, ZNF253, PPIL1, CFAP20, TBC1D3B, NOC2L, DPH6, C1QBP, NDUFB10, DDX39B, CTDNEP1, ANKRD11, SERBP1, EXOC2, MZT1, DICER1, CCNK, GABPB1, WDR4,
COASY, EIF4B, NR2C2AP, NEK2, MICOS13, STAT5A, TRMT61A, ELP4, DROSHA, OR4N2, SGF29, ANLN, STX18, PPIA, CSNK1A1, CALR, NUP54, PTMA, PHF12, DNTTIP2, XYLT2, HAPSTR1, NDE1, GAK, NFATC2IP,
RNF14, GLMN, CWC25, RPS27, MRPL40, DPH2, UBE2G2, HAUS8, HAX1, WTAP, YPEL5, HOXC10, ABT1, RRP9, ATP1A1, UBE2G1, SUPT4H1, STRN3, 729574, SDHAF2, GPHRA, CHTF8, SYT12, WDR25, QRSL1,
EDC4, DCAF6, XRCC2, MTG2, OR4K1, INS, INTS15, WRAP53, DNLZ, CENPP, HECTD1, SUGP1, ZNF317, GTF2E2, LPCAT3, ZNF254, UBC, TADA2A, MGAT1, TAF4, KRTAP9-4, DDX5, ARFRP1, MOG, SELENOI,
MTRNR2L8, CFL1, EIF3J, CENPE, ODR4, TIMCC, BORCS8, TXNL4B, ATRIP, TAF2, NSL1, PALB2, CEP152, MRPS28, CYB5R4, HS6ST1, NDUFA11, PTK2, MECR, CTXN1, PROCA1, TMEM130, TMSB10, ZBTB7A, EIF4EBP1,
SMC6, CDK5RAP3, CLASRP, H2AZ1, SCAF4, PIK3R4, KRT8, PAXIP1, SETD2, PRPF18, ATR, H2AC18, KIF22, NPB, FERMT2, NDUFAF1, USF2, SDHC, CHD8, CTPS1, ARHGEF7, ALG9, RASA4, RPUSD3, ERCC3,
PSMC4, GTF3C4, CARM1, ORC3, MOGS, FAM133B, PLCG1, STARD7, CPNE7, RNASEH2A, CCDC144NL, UBE4B, UBE2O, ATMIN, COX17, PABIR1, DCTN2, DDX19A, RPS5, NFE2L2, EAF1, SIGLEC14, SPDYE2, NPAS4, FPGT-TNNI3K,
CRIPTO, ATP5MC1, IBA57, SACM1L, H2AC12, DDX19B, BAP1, CAP1, AGAP5, UQCRQ, MTERF3, NDUFB5, ENSA, TKT, CTAGE9, TPM4, ZNHIT6, UQCRC1, AP2M1, EEF1E1, TXNRD1, CCT6A, NASP, NPIPA5, TMEM41B,
MPDU1, RTN4RL2, SSBP3, BCL9, H2BC3, MALSU1, NBPF15, SERF2, USP37, TADA1, PDS5A, SINHCAF, INO80, HNRNPR, DDX52, MRPL47, MAGOH, IFT70A, MED28, TOP6BL, RPL28, TFDP1, ALG8, NUP50, TFRC,
CCT7, TMEM127, DDX28, CCDC78, MRPL54, SRF, GUCA2A, THOC6, HOXD13, MRPL3, ORC4, CDC40, MYADM, DNMT1, DSCR4, PAGR1, CLK2, SYVN1, RGP1, GPI, RAD54L, ZFR, NDUFS8, ARPC4, DTD2,
DLG1, ATP6V0D1, VPS37A, LSM6, ZCCHC9, DDN, FRG2, TNPO1, COG6, DNM1, GSDMA, MYCBP, CLSPN, ASF1B, BOLA2, UCHL5, RICTOR, NBPF11, KRT6A, WARS2, KRTAP4-7, FBLIM1, BTAF1, CDK2AP2, TUBA1A,
DPH1, MED25, TROAP, C1D, SGO1, NME6, CEP295, RPS21, TMED8, WDR70, EPS15L1, RNASEH1, KRT18, SLC7A5, CWC27, PRRC2A, LAMTOR3, MYLK2, CEP97, CHMP1A, SDF2L1, POLR1G, RTEL1, NSD1, BDH2,
PPP1CB, FOXM1, MST1, MRPL50, RGS2, FAM32A, CCDC12, PPIL2, CLRN2, XRCC1, OVCA2, HLA-C, SAMM50, NDUFB9, FOXD3, CENPX, DDX6, TM7SF2, TOR2A, OPA1, FAAP20, OR4F21, METAP1, CRKL, BBS1,
MED31, CHKA, MAPRE1, HROB, TPRKB, SP5, PDCD6, SSBP1, ADSL, CRACD, POU5F1B, CENPO, MIS12, TUBB4A, CXCL14, SYT1, ZNF638, RSAD1, DCTN1, H2AC4, OR7G2, WDR73, MRPS26, WDR83OS, PHF23,
TUSC3, PXN, SLC25A10, CEBPZ, RAB11A, PFDN1, HES7, PLEKHN1, CFAP97D1, TERF1, AKIRIN1, RSRC2, RHOQ, RAB6A, IQCC, DLX3, EXOC1, CREBBP, ACACA, H3-3A, PCNT, RFFL, RASD2, NDUFA9, EPC2,
ARMC6, JMJD6, FNDC10, LSM10, MAP1LC3B, KPNA2, UBE2K, MRPS2, ATP23, IFNLR1, LLPH, TAF13, OTOP1, ATL2, NELFE, H2BC14, NDUFC1, CYFIP1, GOLGA6A, GTF2F1, AAAS, RNF8, BECN1

Cells: HuH-7 (Hepatoma Cell Line)
Setup: Timecourse, 21 Days
Phenotype: cell proliferation
